Organism: Homo sapiens
Source: Harmonizome dataset LINCS L1000 CMAP CRISPR Knockout Consensus Signatures
Set type: gene perturbation
Association: gene-gene associations by differential expression of gene A following perturbation of gene B
Measurement: gene expression by L1000 assay

Increased expression (249):
ZDHHC6 SIRT3 SRSF1 MXI1 SLIT2 CXCL14 SFTPA2 PBX3 MDFIC SORD PTCH1 MGP CHKB MTA1 GNAS SERPINA1 PGGHG NR2F1 HOXC6 SFTPB NID1 LUM HLA-DPA1 PRKDC SPARC
MTUS1 ENPP2 IL6ST CAPRIN1 GOLM1 AKR7A3 PTGIS IMPA2 FAM120A DDHD2 GPC3 KMT2A NDNF IL2RG KPNB1 SYNE2 PAK1 SFTPC AFF1 CD93 CXCL13 CLIC4 NAAA INPP5A TBL1X
MTARC1 A2M MOXD1 PNN RHOBTB3 SMARCA1 CTR9 KIF20A CADM1 ENOPH1 ELP1 PGD CALD1 LSS ID1 CTSZ UTRN USP7 NKTR AKR7A2 FARP1 MFAP4 MUC4 ASPH TMEM204
CTNNAL1 MXRA5 TMT1A CXCL9 FGFR1 RERE IVD SERPINB9 SERINC5 KIF14 RARRES2 ATAD2 CRYBG3 MYO5C RUFY3 KANK2 MCOLN1 XPO7 IGFBP5 LTB FKBP5 PDIA3 ACACA MEX3D NR2F2
RASA4 RCN2 PRDX2 TRIM22 UNC13B TNC NHERF1 TIA1 PDE3B SPAG5 RAPSN UBE2S DVL3 RPL10 ATP8A1 SLC7A6 SEPTIN2 CCNE2 CHP1 SH3BP4 IL27RA HNRNPA1 GIMAP5 LANCL1 H1-0
NCAPD3 LGALS13 OIP5 NNT MTHFD1 TIMELESS CDCA4 ADGRA3 OLFM1 FSCN1 GIMAP6 MLXIP LGALS3BP PRMT2 ACAD8 HNRNPA3 JAM3 SEMA4D SFRP1 FBLN1 BBS1 NCAPD2 RCBTB2 ST6GAL1 CHPT1
HDAC1 ACAT2 CEACAM7 RALB DCLRE1C WNK1 FUBP1 ERAP2 PLS3 TCF7L2 CCN2 CALCA CS ICMT PAFAH1B1 APLP2 NEMP1 TFDP1 LMNB1 ANKFY1 GLUD2 KIF1B CHEK2 LRRFIP1 SC5D
RBBP4 TOP2A EIF4G1 CD99 PNISR ZNF106 PASK CBX1 HUWE1 METTL3 PIP4K2B CNN3 EPHB2 GET1 SNX1 PSIP1 ASAP1 ABHD3 MAN2A1 DAPK1 STUB1 SUOX ADGRE2 POSTN DHRS11
SMCO4 SLC2A4RG NEDD4L MST1 PAPSS1 SRSF4 WASF2 HNRNPR TPP1 BST2 PLPP1 PDE8A SNX11 GAB2 HNRNPD ATP10A HACD2 CTSB PRDX3 ESYT1 MAP2K6 DIDO1 PCNT PIK3C2A SELL
EML4 ARG2 CHKA TBC1D16 CCL19 HNRNPA2B1 DONSON DICER1 RAB40B DCTN4 TNS1 SNX4 PTGES3 BAHCC1 LSM14B PLXND1 TBX3 NAE1 ZNF586 CEP55 CBX6 PCBP1 APEX1 C7

Decreased expression (249):
S100A8, MRPS16, KRT23, S100A9, NT5E, AREG, SCGB2A2, SERPINB2, SCGB2A1, KLK11, CXCL8, SYNGR3, IER5, KRT14, GAPDH, CSTA, KLK5, AZGP1, APOD, SCGB1D2, CXCL5, LCN2, FABP4, IFI6, BASP1,
KLK10, PERP, IFI27, LTF, FTH1, KRT5, HTRA1, RNASE1, TFPI2, AMIGO2, FABP5, ECM1, PROM1, EREG, LINC00623, PITX3, CTSD, HBD, CRYAB, RGCC, TUFT1, ADAMTS1, TNNT1, H1-2, SERPINB5,
LGALS4, CEACAM8, S100P, FAM107A, RND3, DEFA4, CSRP1, NRIP3, DNAJB1, GABRP, ME1, YPEL5, XIC, TIMP4, ANO10, PTHLH, SLC1A1, RAI14, HOMER3, GJA1, F2RL1, MME, BTG1, CYB5R1, MGAM,
ATF3, NRCAM, CFD, CA12, KLF11, KLK8, CDH13, PRAME, PRG2, KRT15, VNN1, CD59, MMP8, HSPA1A, PIP, HMGCS2, IPO13, ELANE, NPAS2, ARG1, CYP4B1, SMPX, SCRG1, DIPK1A, TGFA,
SOD2, PTK2B, VAMP8, MAP7, ALOX5AP, FABP7, NSG1, ISG20, GADD45A, UBE2L6, S100A12, STC2, DNAJC6, FST, SDC1, GALC, SLC2A5, TRHDE, MLF1, RTN2, TES, NCALD, KLHL41, VTCN1, PRSS21,
S100A14, S100A7, TM4SF4, VPREB1, KLK7, EMX2, ISG15, KRT19, CXCL1, SFN, KRT7, TM4SF20, CDCP1, CAMP, AK4, UGCG, KLK6, ACTG2, TRIM29, SLC3A1, WASL, LY6H, AOX1, KLF5, SLN,
CALML5, HSD17B2, AQP3, IER3, PECR, STX8, DIRAS2, MAFF, EFNA1, NPIPB3, SAMD4A, BPI, JUNB, FXYD3, AQP1, RALA, JMJD6, KRT10, MANSC1, MS4A3, PCOLCE2, PKP1, TPRKB, HSPA2, CKS2,
KYNU, CHI3L1, CXCL6, RRAGD, C1orf54, TCN1, CAV2, ATP5MF, KRT13, MDK, NMU, ELOB, CNOT4, PRTN3, SDC4, COX7A2, NDUFB7, TP53TG1, AOC1, SNCA, HSPA6, ADAT1, DES, CST7, TSPYL5,
KRT6A, FOSL2, CLC, HSPB8, GAD1, PPP1R3C, PPP1R15A, FJX1, CRP, RPL23AP7, P4HA1, TSPO, NAMPT, APOC1, BAMBI, PDLIM1, CLEC3B, DEFB1, HBB, ZNF394, SLCO4C1, HMGCS1, ELOVL4, GUSBP3, IL1A,
SLC12A2, TUBA4A, CEBPB, BLVRB, GSK3B, CX3CR1, BUD31, ENPEP, TPD52L1, SLC14A1, SERPINB7, ZIC1, ZNHIT1, INSL3, MT1X, FLNC, MCUB, PHLDA1, ALOX5, PADI2, MYOZ2, GFAP, BCL2A1, CLCA2

Set: VHLL
von Hippel-Lindau tumor suppressor-like. Von Hippel-Lindau (VHL) tumor suppressor protein is a component of an E3 ubiquitin ligase complex that selectively ubiquitinates the alpha subunit of the hypoxia-inducible factor (HIF) transcription factor for proteasome-mediated degradation. Inactivation of VHL causes VHL disease and sporadic kidney cancer. This gene encodes a VHL homolog that lacks one of two key domains necessary for VHL function. This gene may contribute to the regulation of oxygen homeostasis and neovascularization during placenta development. This gene is intronless, and can also be interpreted as a retrotransposed pseudogene of the VHL locus located on chromosome 3. However, the protein is represented in this RefSeq due to evidence in PMID:14757845 that strongly suggests it is translated. The same publication also indicates that this protein binds HIF alpha but fails to recruit the E3 ubiquitin ligase complex, and it therefore functions as a dominant-negative VHL protein and a protector of HIF alpha. [provided by RefSeq, Jan 2010] (NCBI Entrez Gene Database, 391104)
Link: https://ncbi.nlm.nih.gov/gene/391104
